Organism: Mus musculus
Source: Enrichr library HDSigDB Mouse 2021
Set type: gene signatures collected for Huntington's disease research
Resource: https://www.hdinhd.org/

Genes (1320):
Ankrd13a, Eps15, Agpat4, N4bp2, Lbh, Calb1, Ndufb11b, Suox, Hexb, Copb2, Rasa2, Il17rc, Pfn1, Aqp4, Clstn2, Khnyn, Slc5a3, Bcl11b, Ankef1, Pnma2, Stradb, Ubr5, Tmem184b, Ift57, Dclk2,
Ncor1, Armcx4, Mbd3, Slc1a3, Rdh10, Coq3, Cfl1, Gls, Ifitm2, Cpsf7, Ubxn7, Cst3, Msi1, Abhd17a, Gabpb2, Xiap, Usp24, Fbxl16, Zfand2b, Pde8b, Cndp2, Gas2, Haus8, Atp1a2, Mir670hg,
Rbpms, Pgs1, Marcks, Arhgdig, Lyrm2, Ppp2ca, Uspl1, Rpf1, Cog4, Pcdh19, Prxl2a, Naif1, Prkdc, Ankib1, Cbfa2t2, Polg, Cd2ap, Fhl1, Upp2, Rhog, Dhps, Nr2f6, Adck1, Rps19bp1, Kcng1,
Ttc3, Dctd, Dscam, Ndufs7, Eif4h, Pdrg1, Zbtb8a, Drd1, Ctsd, Ubxn6, Fjx1, Amigo1, Ctxn1, Mef2d, Necab1, Rab37, Epm2a, Lats1, Arl4c, Elovl5, Qser1, Tmem109, Nudt4, Knop1, Ubald1,
Gse1, Mt3, Asphd2, Gid4, Bpnt2, Celsr1, Mtss1, Kcnab1, Chmp4b, Stat1, Onecut2, Flnb, Ssh2, Scn4b, Kcnd2, Ebf1, Pigz, Foxn3, Pard6a, Neil1, Thada, Klhdc3, Sp1, Galk1, Smim14,
Abtb2, Mrpl18, Sox21, Arrdc2, Rbsn, Zfp41, Myt1l, Nlk, Slc30a7, L3mbtl2, Rasd2, Mat2a, Dhrs7, Dynll1, Rfx7, Tmem170b, Ddah1, Insr, Zfp36l2, Pls3, Tial1, Wls, Hirip3, Nhsl1, Chic1,
Plk4, Scrn1, Gnao1, Ankrd40, Mbd2, Arid5b, Arpp21, Nudt12, Abhd8, Faf1, Myrf, Sorl1, Elovl7, Syndig1l, Lcp1, Pigl, Rundc1, Cadps, Slc16a14, Plpbp, Ablim2, Cep295, Glra2, Capn5, St18,
Nop10, Adcy5, Eif4a2, Tspan2, Endod1, Atad2b, Lrsam1, Cacnb2, Nup43, Yod1, Anks1b, Insyn2b, Rsad1, Myo6, Trib1, B3galt1, Tomm5, Ndufs2, Rilp, Arhgef28, Snap23, Hacd1, Pcdhac1, Ptbp1, Elmo1,
Pex14, Tjp2, Plvap, Pacs2, Arhgef9, Plxdc2, Kctd18, Ing1, Gng7, Lrrn1, Aph1b, Mrpl38, Rcn1, Rbm11, Kat2b, Tubb2a, Uhmk1, Sec63, Slc38a3, Ccdc9b, Asah2, Tubg2, Tspan6, Ccm2, Mkrn1,
Phactr3, Ercc5, Snapc2, Pou2f1, Psmd13, Ngef, Atp2b1, Dock4, Retreg1, Yeats2, Amer1, Fadd, Sptan1, Pfdn6, Lsamp, Ogfod3, Pdp1, Phtf2, Slc39a1, Uqcrq, Natd1, Ptar1, Elmo2, Prrt1, Dip2a,
Recql, Shisa5, Cox4i1, Spg21, Nol3, Hpca, Pcdh9, Faim2, Plcl1, Wdfy3, Atp6ap1, Foxo3, Cpeb2, Sdccag8, Ppp1r1b, Inpp4a, Rpl8, Rarb, Rbbp7, Rtl4, Sox6, Myo1d, Nckap1, Pdgfra, Hmgb1,
Gas2l3, Ddias, Orai1, Phlpp2, Stxbp6, Cited4, Npl, Plagl2, Ndrg2, Sh3glb1, Rad9b, Nedd4l, Fmnl2, Dr1, Septin5, Lpcat3, Slc35b3, Mier1, Lonp1, Utrn, Arf1, Gprasp1, Git1, Prpf4, Dync2h1,
Cacng3, Add1, Gtpbp6, Cnr1, Gucy1a1, Rev3l, Pygb, Acadl, Cxcl14, Flcn, Gamt, Sec14l1, Zbed4, Laptm4b, Ldhd, Dnhd1, Gstk1, Drd2, Maob, Gsk3a, Scaper, Prrg3, Bahcc1, Ficd, Sp4,
Sec13, Wasf3, Spata2l, Nup98, Usp53, Tead1, Hipk2, Gmppb, Rmnd5b, Dach1, Mapre2, Arrdc4, Ciao3, Zeb2, Matn2, Lman2l, Rpph1, Sema4b, Capzb, Slmap, Atxn3, Syce2, Spast, Lemd3, Pter,
Ccdc97, Nfe2l1, Cox8a, Pus7l, Fgfr2, Hebp1, Myo19, Cspp1, mt-Co1, Plaa, Dicer1, Skp2, Kmt2c, Stk17b, Exoc2, Dync1h1, Hopx, Sobp, Inf2, Osbpl8, Vsnl1, Ywhaz, Ttc4, Gpd1, Gnal,
Zyx, Tmem186, Pcdh10, Adamts5, Nap1l5, Macf1, Tmed1, Tet2, Tnrc6c, Cds2, Rnf157, Shc1, Park7, Paip1, Lcor, Crebzf, Chd7, Stx2, Ctr9, Atl3, Mybl1, Foxp1, Ptprg, Ppp1r13l, Itpka,
Tbc1d8, Camk2d, Smurf2, Flywch1, Slc1a2, Ak1, Zcchc3, Gprc5b, Tef, mt-Nd1, Mex3a, Aff3, Kcnb2, Dpp10, Tcea1, Gbe1, Klc1, Bach1, Nav2, Zbtb5, Gprasp3, Hbp1, Ubn2, Papss1, Rasl11b,
Adamts9, Arel1, Tmem123, Dmtn, Lipa, Prkaca, Rhot2, Hmgn3, Smyd2, Arrdc3, Srm, Tenm3, Mettl14, Tor1b, Mri1, Chchd10, Dnajc18, Stk35, Bex6, Pabpc4l, Scnn1a, Gadd45b, Nckap5l, Cpt1a, Tspan4,
Arhgap23, Brk1, Dbp, Aen, Ipmk, Ctnna1, Mtrr, Eml6, Plcb1, Ptk2b, Lamtor4, Hsdl2, Txndc12, Fat1, Aldoc, Slc20a1, Camk2b, Anln, Kcnj2, Cap1, Timm13, Tmem198, Grid1, Gna13, Bud23,
Npas2, Arl3, Stoml2, Neu2, Gps2, Baiap2, Txnl4a, Rnf13, Gripap1, Cspg4, Adamts4, Robo1, Clpp, Cbfb, Traf6, Tbc1d20, Ppm1l, Nfix, Naxd, Hcn1, Marcksl1, Lancl2, Ptk7, Jakmip1, Nfatc3,
Pogk, Napa, Lrig2, Med25, Selenom, Ranbp6, Bcas1, Gcc2, Slc4a8, Agap2, Taf2, Hnrnpdl, Golm2, Med16, Kcnn2, Ddr1, Kdm3b, Ppp1r15b, Mettl27, Anapc16, Alkbh7, Cst6, Ptms, Aldh9a1, Amot,
Sdhc, Ndufs3, Kif16b, Tomt, Ttll4, Ccdc181, Ssbp4, Bloc1s1, Ric8b, Gng3, Cep192, Trim62, Mtf2, Gas7, Pon2, Slf2, Slc36a4, Aldoa, Cacna2d3, Penk, Dusp16, Stard13, Celf3, Pum2, Cep350,
Gas2l1, Thoc6, Prdx6, Ccdc124, Cyfip2, Eda, Bcor, Flrt2, Pde10a, Rapgef4, Eya1, Tet3, Fhod3, Lrrn3, Slc18a2, Fam3c, Prr12, St8sia2, Ctnnd1, Cacnb3, Gpr6, Fn3k, Arhgap11a, Haus6, Akap7,
Ttc12, Dpysl4, Nacc2, Thtpa, Lpcat4, Odad4, Cdr1, Mapk8ip1, Ppp1r3c, Kctd7, Slc10a4, Ptch1, Cerox1, Gramd4, Fam220a, Pacs1, Map3k9, Pcyt1b, Umps, Gab2, Mblac1, Ckb, Ache, Kctd3, Map2k1,
Tmeff2, Maoa, Ptpn5, Tmem178b, Cpa2, Zdhhc7, Ttyh2, Cav2, Mink1, Gab1, Mtx1, Sdcbp2, Snupn, Chd9, Cited1, Gprasp2, Iqsec3, Pgap3, Rgs4, Snai2, Meis2, Zc3hav1l, Sox13, Usp40, Drc8,
Clip4, Bmpr1b, Gpc6, Serp1, Lynx1, Plod1, Stx16, Pde1b, Tsr3, Kdm6b, Kcnk9, Ermn, Crip2, Chpt1, Cgref1, Rcbtb1, Il34, Disp1, Ss18, Setd5, Cd63, Mast3, Adora2a, Kbtbd8, Nop14,
Hltf, Ppp1r1a, Htt, Ppp1r9b, Phyh, Prex2, Fryl, Rhou, Arpc3, Gnb2, Ganc, Acd, Yipf6, Sema7a, Sbds, Ampd2, Neto2, Ewsr1, Eif5a, Psmd8, mt-Nd5, Pphln1, Ppa1, Dnaaf5, Exosc5,
Ifngr2, Stx17, Prickle2, Mycbp2, Mast4, Trim65, Cwc15, Pik3ca, Rapgef3, Pcp4l1, Tomm7, Cbr1, Gng4, Arhgap20, Fos, Hagh, Ppp1r8, Gtf2a1, Atg101, Cep89, Lig4, Ift20, Stk25, Chn1, Sh2d5,
Mtmr11, Atxn1, Epb41l1, Enho, Rps6ka6, Gpd2, Ercc1, Tceal3, Rnf6, Homer1, Nrgn, Lcmt1, Plp1, Rgs9, Mast2, Clspn, Mdfic, Hint2, Stk38, Dguok, Zscan12, Ttll5, Rad21, Sbno2, Gpr88,
Jazf1, Sqle, Pak5, Mrpl9, Cacnb1, Stxbp3, Nudt3, Rabgef1, Cracdl, Cwf19l2, Rab31, Sox11, Abcb10, Mrpl12, Kank2, Rnf182, Tmem278, Hif3a, Rxrg, Fam184a, Sh3bgrl, Abhd18, Megf10, Slc19a2, Mlf2,
Lamp1, Drc2, Fkbp8, Tor1aip2, Lpp, Traf4, Clu, Xab2, Tubb2b, Ube2ql1, Arl5b, Snx18, Zmynd8, Kcnc1, Wdr44, Kctd1, Rbfox1, Cdca4, Kif11, Mtss2, Cdon, Prkcb, Ddit4l, Rap1gap, Fam107b,
Gtf2e2, Setbp1, Smad7, Sema3d, Gpr108, Pacsin1, Lims1, Tmem255a, Mical3, Hus1, Coa6, Kctd17, Hacl1, Psd, Rgs14, Pno1, Fam76b, Atg16l1, Parm1, Cnp, Pde3a, Nans, Mbnl2, Rbm17, Ppp1ca,
Arhgef40, Gprin3, Ehmt2, Med22, Dpy19l1, Glis2, Caln1, Htr1a, Tnrc6a, Gxylt1, Psd2, Cdk5r2, Snapin, Rgs10, Ric3, Pkm, Fdxr, Mid1, Coro2b, Dcph1, Dnajc11, Ylpm1, Gdf11, Me3, Baz2b,
Prdm4, Sh3glb2, Tox, Lig1, Slc2a1, Stt3a, Smarca5, Olfm1, Pelo, Fa2h, Gmnn, Apmap, Med12l, Aip, Enah, Ier5l, Larp7-ps, Pkp4, Irgq, Dlgap2, Lix1, Tacc1, Afap1, Celf5, Ids,
Arpp19, Pde7b, Adgra1, Nup37, Necab2, Tmem229a, Kcnj3, Ppp2r2a, Smndc1, Ubqln4, Plcxd2, Itgb1bp1, Ptprz1, Usp34, Nras, Heg1, Fgf1, Asph, Septin4, Abhd6, Nob1, Slc7a5, Norad, Syt7, Me1,
Smarcd3, Kdm3a, Fgd4, Tdrd7, Trps1, Fam114a1, Neo1, Slc12a4, Klhl2, Naa38, Gja1, Tmem18, Rab21, Rhobtb2, Snx3, Kcnk2, Gpr150, Bsn, Cux1, Selenop, Kif21b, Bcl6, Magt1, Dbnl, Plpp3,
S100b, Rdx, Usf3, Tomm34, Zbtb7b, Adat1, Hpcal4, Nwd1, Dcx, Rnf141, Kif1a, P2rx7, Dtna, Rin2, Marchf8, Rpl19, Phactr1, Rnf170, Hras, Marchf6, Polr2a, Mideas, Kat2a, Emx2os, Jph4,
Stk40, Smarcd1, Nol4l, Tcf4, Mfsd6, Fam78b, Cdc42ep4, Fem1b, Ubl3, Nbas, Gpr155, Pikfyve, Bgn, S100a10, Fmn2, Gzf1, Abhd5, Gucy1b1, Chmp3, Ube2g2, Uprt, Atad3a, Gss, Ubr4, Fam168b,
Cntnap4, Hrk, Zbtb34, Rap2c, Cep97, Pura, Rnf34, Cipc, Lrfn1, P3h1, Pex16, Krt9, Stmn2, Cntrl, Tulp4, Mtcl1, Vamp3, Akt2, Ubtf, Kcnt2, Lnpep, Coa3, Cdk2ap1rt, Psmb6, Sned1,
Maml2, Akap8, Dlg4, Map6d1, Cln6, Mindy2, Spop, Lrrc58, Gstm2, Gkap1, Arfgap3, Slc4a4, Slc6a11, Camkk2, Zbtb12, Cers5, Trim41, Ythdf3, Wscd1, Gnptab, Sptbn1, Ndufs8, Gnb5, Syp, Tmem130,
mt-Cytb, Serpinf1, Dgka, Disp2, Ppp1r3d, Rasgrp1, Fam163b, Psat1, Ypel2, Tceal9, Pigm, Kndc1, Ank2, Prepl, Lamtor3, Acot1, Pcdh20, Top3b, Med6, Ccdc71l, Reep3, Ldhb, Parvb, Rnf166, Fbxw8,
Stk3, Abhd14b, Ankrd34c, Cald1, Dlgap3, Dtx4, Timp3, Rasgef1a, Homer2, Krt10, Polr2c, Lrp8, Nr3c1, Snx33, Ufsp1, Ppp6c, Pip4k2a, Ubr1, Fam131a, Arpc5l, Ssna1, Edem1, Cflar, Myt1, Tiam2,
Lasp1, Map3k2, Epdr1, Kif5a, Ermard, Tvp23a, Olfml1, Camk2n1, Rps6ka1, Exosc4, Sybu, Cabyr, Bcr, Sipa1l3, Tpm2, Polr2f, Timp4, Crlf2, Naa60, Sema6a, Gdi1, Ldlrad3, Exosc10, Pdlim5, F3,
Lrrc49, Lman2, Phldb1, Man1c1, Slitrk5, Mobp, Slc1a4, Ddt, Pde3b, Srek1, Sh3bgrl3, Ptprd, Pcp4, Tet1, Cnppd1, Lancl1, Calm1, Clic4, Rac1, Hcfc2, Cxxc4, Vezf1, Raph1, Smc4, Cdk5rap3,
Rab2b, Atg7, Wasf2, Fdps, S100a6, Eepd1, Alg6, Fmo5, Pgbd5, Vps54, Zswim6, Cenpt, Gatm, Calu, Nrbp2, Psmb2, Mlycd, Pde9a, Gli2, Btbd2, Pld5, Zbtb37, Ss18l1, Megf8, Snrpb,
Pttg1ip, Tatdn1, Bach2, Fam135a, Gltp, Mrps10, Rnf38, Dgkb, Zfhx4, Lifr, Mtch1, Cbs, Kcnt1, Agl, Garem1, Nolc1, Nckap5, Trim27, Kdm4b, Tcof1, Ppa2, Ncor2, Gpam, Camkv, Gnai1,
Fbxw7, Htr5a, Clcn5, Pnpla2, Gpr37l1, Cdc42ep1, Ppp4r4, Rbks, Arpc2, Ankrd52, Rpl18, Srebf1, Ildr2, Lsm14b, Gapdhrt2, Akap9, Strip1, Amotl1, Cracd, Fezf2, Lrrc9, Rnd3, Nktr, Pank1, Tlcd3a,
Elmo3, Aebp2, Ap1s1, Trim71, Rabggtb, Slc38a4, Lnpk, Hipk4, Arhgap21, Eef2k, Cln8, Mapk7, Cdc14b, Phactr2, Alg11, Sestd1, Dpysl3, Anapc7, Cfl2, S100a16, Rac3, Ahi1, Oxr1, Bloc1s3, Polr3g,
Tmf1, Zfp36, Foxo1, Pef1, Acvr2a, Atf7, Ano6, Cobll1, Fam199x, Zmym3, Mfap3, Stub1, Tbccd1, Mnt, Cct7, Jmjd1c, Rpl26, Lysmd3, Kcnj10, Ddx23, Otud7b, Shroom4, Rasal2, Msantd3, Tmem62,
Klhl24, Ptprs, Rgs7bp, Hepacam, Synpo2, Med27, Ak6, Nfatc2ip, Pld1, Nrxn1, Herc1, Tle5, Hlf, Nek6, Gcsh, Tesc, Bmp2k, Hnrnph2, Lhx8, Rilpl1, Snapc3, Notch1, Sall1, Iars2, Tyw3,
Myadm, Carm1, Smap2, Slc39a6, Lzts2, Capza1, Btg2, Fahd1, Rpusd1, Ypel5, Picalm, Golph3l, Akap12, Fbxo34, Pld3, Cox19, Vrk1, Atp6v1a, Nde1, Rabl6, Hivep1, Hsd17b11, Wdr18, Cyld, Vps37c,
Grsf1, Clmn, Rras2, Gpm6b, Tmem116, Ppp1r14bl, Fem1c, Elk4, Lats2, Pank3, Fscn1, Nek7, Micos13, Dnmt3a, Tmem106c, Ppp3ca, Mlip, Dpp7, Synj2, Tomm40l, Pex19, Rnf213, Zbtb41, Rps6ka4, Pou6f2,
Phyhip, Camk4, Hic2, Arrb1, Cpd, Acsl3, Arx, Trim9, Wipf3, Fgfr1op2, Mepce, Gpx7, Ppp2r2c, Sparc, Tpst1, Pfdn4, Micos10, Mapk4, Calm3, Rnf227

Gene set: Genes Changed In iSPNs Of 6 Mon HdhQ111 Vs HdhQ20 PMID32681824
Study: PMID:32681824
